# LJP006 BT20 24H-CGP-60474-10

Organism: Homo sapiens
Source: Enrichr library LINCS L1000 Chem Pert
Set type: genes differentially expressed after treatment with a drug or compound
Resource: https://clue.io/

Up-regulated or higher (108):
SCARB2, MT1H, SELENOP, MXRA7, LTBP3, COL5A2, IL2RG, CYP51A1, TRA2A, CFB, MLLT11, GSAP, CPD, CCL20, FRY, PCK1, TUSC3, ATP2B1, BCHE, LOC390940, TM7SF2, SDC2, ASPN, WT1, MXRA5,
STC1, CXCL8, MDFIC, TIMP3, MMP9, FHL1, FST, CPE, ANPEP, CALB1, BTG3, TSPAN7, TYROBP, ASNS, COL11A1, PLVAP, SPON1, CD74, NDFIP1, SERPINF1, IGFBP3, LTBP1, RBP4, AQP9, ENPP2,
HP, TMEM259, STK38L, IDS, SMYD3, ALDH5A1, THY1, TGOLN2, SFRP1, SAMSN1, GUSBP3, GATAD1, GGH, TF, ESR1, COL1A1, ALG13, SLC39A8, F12, PLIN1, GPX3, ORM1, IFRD2, MT1E, ERBB4,
COL4A5, HACD1, VEGFA, MT1F, ALB, C5AR1, GAS6, SULF1, KNG1, ITGAV, HLA-DRA, ANKRD36B, SRPRA, DMXL2, GPNMB, GUK1, NME4, ALG8, AAMDC, SLC16A7, LYN, RRAGD, AZGP1, KCNMA1, GOLGA8A,
IGFBP2, SCG5, TMEM14B, CHI3L1, LAMP3, GOLGA8B, PPBP, DUSP2

Down-regulated or lower (134):
ADGRG6, AKR1B1, AKR1B10, ARHGAP29, ARL6IP1, ASPM, ATG3, ATMIN, AURKA, BASP1, BMP7, BST2, CALML3, CBR3, CCNA2, CCNB2, CD24, CDC20, CDC25B, CDH1, CDK19, CENPA, CENPF, CKS2, CLTA,
CRYBG1, CSE1L, CSTF1, CXCL14, DAPK1, DKK1, DLGAP5, DLK1, DNAJA1, DNAJB1, EIF6, FA2H, FCGBP, FGFR2, FHL2, FN1, FOXO3, GATA3, GDI2, GPRC5A, GPX2, H2AX, HMOX1, HOXC6, HSD17B2,
HSPA1A, HSPA8, IGFBP4, IGSF3, IST1, KARS1, KAZN, KIF20A, KRT14, KRT15, KRT17, KRT5, KRT6B, KRT7, LASP1, LBR, LY6D, MAL, MALL, MARCKS, MKI67, MMP7, MYBPC1, MYO1E, NEK2,
NMI, NNMT, NOTCH2, NQO1, NUCKS1, OPN3, PAK4, PCNA, PDE4B, PKP1, PNP, PSMB8, PSMD11, PUF60, PUM1, RAD23B, RAE1, RET, RIPK4, RNPS1, RRBP1, S100A2, S100A7, SCAND1, SERPINB5,
SFN, SLC16A3, SLPI, SMC4, SNRPB2, SOX9, SPRR1A, SPRR1B, SYNCRIP, TACSTD2, TFAP2C, TIMM9, TIPARP, TNPO1, TOP2A, TPD52L1, TPX2, TRAPPC3, TRIM16, TRIM29, TUBB4B, TXLNA, TXNRD1, U2AF1, UBE2C,
UBE2I, USP22, VAPA, VCP, WDR82, YWHAB, YWHAE, ZC3H4, ZNF750
